# Pyridoxine_NCI-H2347

Organism: Homo sapiens
Source: Harmonizome dataset Tahoe Therapeutics Tahoe 100M Perturbation Atlas
Set type: drug perturbation
Association: gene-drug perturbation associations by differential expression of gene following drug perturbation
Measurement: gene expression by RNA-seq

Pyridoxine perturbation in NCI-H2347 cell line (Tahoe Therapeutics)

Increased expression (100):
HSP90B1, ITGA2, NDRG1, AHNAK, IGFBP3, ERRFI1, YWHAZ, NPM1, ELL2, LAMB3, CANX, PABPC1, DSPP, GRB10, HSPA5, PLOD2, ERO1A, FAM13A, P4HA1, TSC22D2, APLP2, FNDC3B, HSP90AB1, CTNNA1, TRIO,
ACTG1, EZR, MYH9, ARRDC3, EEF1A1, LAMC2, SAMD4A, GBE1, SQSTM1, HNRNPU, TXNIP, CTNNB1, DSCAM, FHIP1A, BHLHE40, MYO6, TPM3, FLNB, MYO5B, SPAG9, NPEPPS, GPRC5A, IRF6, PJA2, RPL4,
SDC4, RPS2, ENO1, PPP1R15A, UPP1, ARID4B, NAV2, BNIP3L, FNBP1L, SLC2A3, DTNA, BZW1, ANXA2, FN1, KHDRBS3, CDCP1, RIOK3, KDM3A, HSPA8, DUSP10, IGF2BP2, SPTBN1, UBA6, MYO10, LAMC1,
EIF4G2, B4GALT5, ATP1B1, PPARD, MBOAT2, SEMA3B, IQGAP1, MYL6, TOP1, HELZ, PIK3CA, TMSB4X, ANXA5, APP, RAD21, RPS12, CTSS, RAB11FIP1, CDC73, PDIA6, AFDN, GPCPD1, OGA, SPTAN1, ANO6

Decreased expression (100):
TMSB10, FTL, HSP90AA1, PTMA, IFI27, POTEF, TPT1, S100A6, HMGA1, RPL35A, KRT7, NUCKS1, ISG15, ALCAM, LY6E, HLA-B, RPS19, RPLP1, RPS24, IFI6, RBM25, CCND1, ZFP36L1, IFI16, UQCRB,
RPL9, ZBTB20, GNAS, RPL34, KRT18, HSPB1, MDK, ACBD3, IFITM3, TMEM263, RAB7A, EXT1, MGST1, S100A9, SREK1, RRBP1, DCBLD2, F3, LMNA, RPS21, RPLP0, SOX4, RPS23, MX2, CALM1,
TM4SF1, TPI1, CTSD, ARHGAP20, KRT8, S100A10, KRT19, ERBIN, CSTB, ATP5F1B, RPLP2, SPINT2, AREG, ETV6, RPL36AL, H3-3B, IFIH1, MYL12B, RPS14, SMURF2, SH3RF1, SLC20A2, ANKRD17, RPL23, RPL36A,
TUBA1B, IFITM1, ADNP, RPL11, MGLL, MYL12A, FBXO34, PPP2R3A, SH3BGRL3, BLZF1, FBXO32, RPL37, SMURF1, TJP1, GRAMD2B, COX7C, PFN1, RPL8, KHDRBS1, DSTN, ATP5F1E, LOC102724023, HNRNPH1, CD63, CBX3
